# TET2 KO MOUSE GSE27816 CREEDSID GENE 456

Organism: Mus musculus
Source: Enrichr library TF Perturbations Followed by Expression
Set type: genes differentially expressed after knockdown, knockout, mutation or overexpression of the named gene
Resource: http://www.ncbi.nlm.nih.gov/geo/

Up-regulated or higher (240):
Casp8, Psmb10, Orc6, Lrwd1, Ndufa6, Ccnl1, Acot6, Mob3a, Fbxo9, Ech1, Hscb, Dhx57, Cttn, Ifi44l, Rnase6, Eif4a2, Tma7, Mical3, Ubald2, Ctbp1, Larp1, Paqr7, Jund, Gpc1, Zmpste24,
Macf1, Cbx6, Gng12, Cited2, Gsta4, Rplp2, Trim65, Fam120aos, Hnrnpul2, Ifi44, Snrpb, Rplp0, Ndufa2, Bccip, Ddb1, Hexa, Snhg6, Nap1l1, Man2a2, C1qtnf12, Tdp2, Prickle1, Slc35e2, Spib, Nop53,
Krt18, Pebp1, Mrps18c, Nr1i3, Cst3, Spsb4, Selp, Nlrc5, Hmgn3, Gon4l, Usp11, Arhgap39, Tk1, D2hgdh, Gltp, Sppl3, Tmem170b, Ctsg, Ndufb11, Tbcb, Zkscan6, Wdr3, Sfxn3, Acot9, Mansc1,
Syce2, Lpar6, Dctpp1, Lst1, Fcf1, Uqcc5, Snap47, Glo1, Tcf20, Rnf126, Tefm, Elmod3, Irak3, Usf2, Rpl35, Adgrg1, Sars1, Gata2, Pgpep1, Pink1, Kansl2, Rpl23a, Spcs3, Anxa5, Adipor1,
Rpl41, Aco2, Nup62, Rpl28, Yaf2, Tmx4, Rpl3, S100a11, Ahsp, Atp5f1e, Tbc1d2b, Dusp1, Pstpip1, Med7, C5ar1, Tpm3, Tmsb4x, Gbp7, Dusp5, Hint2, Urod, Hmgb3, Sash1, Rbmxl1, Ndufa13,
Ier3, Ywhah, Dlg3, Rgs1, Fos, Ighg3, Plec, Ehbp1, Tgm2, Snrnp27, Vim, Tmco6, Nnt, Hyi, Cops8, Cenps, Polr2b, Kdelr1, Upf1, Cd74, Cadps2, Xrcc5, Coa3, Trmt112, S100a5,
Slc2a1, Kxd1, Khk, Hint1, Rpl13, Wdr7, Dnah11, Slc36a4, Tmem80, Zfp36, Ccdc107, Lamtor4, MARC2, Pros1, Fnbp1, Myl6, Pacs1, Pcbd1, Atp6v0c, Plaat3, Hsp90ab1, Cish, Xist, Rbpms2, Foxo4,
Ubtf, Smim7, Cndp2, Tfec, Ctps1, Ubl7, Fabp5, Snhg5, Ppib, Polr3gl, Preb, Slc35e3, Tfe3, Timmdc1, Tomm34, Borcs5, Iqgap2, Hddc2, Mpo, Mrps22, Kmt2a, Tek, Fbxl14, Eif3f, Hlf,
Pigp, Fus, Chfr, Ralb, Mak16, Dap, Phactr4, Tnip1, Crlf2, Ino80c, Slc39a11, Inafm1, Ubc, Rpl13a, Psmb9, Dock2, Atp6v1f, Ndufb9, Bud31, Aldh1a1, Rps29, Mars1, Tfr2, Stk10, Fam219b,
Bloc1s2, Srp9, Tnfrsf13c, Ppil4, Creb3, Gdpd3, Nfyc, Tspan33, Psma8, Egr1, Myl10, Tigd3, Zfc3h1, Znhit1, Rpl14

Down-regulated or lower (240):
Adgrl4 Adi1 ADSS Akap12 Ap1s3 Ap2s1 Ap3s1 Arf6 Arid1b Arl3 Arl6ip5 Arpc3 Arpp19 Atf1 Atp1b3 Atp5mc3 Atp5pd Atp6v0e B4galt1 Basp1 Bfsp2 Blmh Calr Camp Casp2
Cbfb Ccna2 Cd24a Cd47 Cd52 Cd53 Cd81 Cdc123 Cdc42se2 Cdca8 Cdk19 Cdk4 Cdk8 Cebpa Chchd10 Chsy1 Cks2 Cldn25 Cnn3 Cnot9 Cox5a Cox6a1 Cox7a2l Coxfa4 Crip1
Csrnp2 Cst7 Ctse Dazap2 Ddit4 Ddx17 Ddx3y Dhx30 Dhx37 Dnajc25 Dntt Drosha Dync1li2 Edf1 Efhd2 Ei24 Eif1b Eif5a Emd Entpd4 Erh Exosc9 Fam107b Fam53c Fbxl5
Fbxo7 Flt3 Fmnl2 Frmd6 Fundc1 Fxn Gas5 Gatad1 Gcsh Gdap2 Glod4 Gpat3 H2az2 H3c2 Hars1 Higd2a Hk2 Hnrnpk Hpse Hsd17b8 Hspd1 Ifi27 Ifi35 Ifitm1 Iglc2
Igll1 Il1r1 Iws1 Jchain Jup Khsrp Sco1 Klhl42 Klhl9 Lamtor3 Lbr Lef1 Limd2 Lmnb1 Mamdc2 Manba Mat2b Mcm4 Mcts1 Med26 Mex3b Mief2 Mier3 Mnd1 Mogs
Morf4l2 Mrfap1 Mrpl12 Mrpl16 Mrps28 Mrps9 Mrto4 Mtm1 Mtmr9 Nmi Mzb1 Naa30 Naxe Ncf4 Ndufb8 Ndufs5 Ndufs7 Nfu1 Nkg7 Nme2 Nol10 Nup85 Ogt Osbpl11 Padi2
Pan3 Parg Parp11 Pdcl Pdxp Pfas Phf5a Phgdh Phpt1 Pkm Poldip3 Polr2g Pou2af1 Ppia Ppp1ca Ppp1cb Psmb4 Psmb6 Psme2 Ptges3 Rag1 Ramac Rbbp4 Rbm8a Rcan3
Rnf40 Rps2 Rps27l Rps6 Rps9 Rragc Rrs1 Rsl24d1 Rsrp1 S100a8 S100a9 Sdc4 Sdf2 Sell Serinc3 Serp1 Shisa5 Sinhcaf Sirt3 Slc14a1 Slc22a3 Slc25a14 Slc25a24 Slc30a5 Slc35b3
Slc35f5 Slco3a1 Smim14 Snapin Snhg8 Snrpg Snx17 Spdyaos Srek1 Srp14 Srsf7 Srsf9 Stx16 Sumo1 Taf5 Tcea1 Tdg Tent4b Timm10 Timm21 Tjp1 Tm2d3 Tmem18 Tmem223 Tmem86a
Tmx1 Tnfsf10 Trim17 Tuba1a Tuba1b Tubgcp3 Ube2g1 Ugdh Uqcrb Utp15 Vmp1 Vpreb1a Wdr48 Ywhaz Zbed4

Study: GSE27816
